LJP006 HT29 24H-GDC-0941-1.11
Homo sapiens, Enrichr library LINCS L1000 Chem Pert

Set type: genes differentially expressed after treatment with a drug or compound
Resource: https://clue.io/

Up-regulated or higher (49):
- ADIRF (adipogenesis regulatory factor)
- APOD (apolipoprotein D)
- ARMCX1 (armadillo repeat containing X-linked 1)
- BEX4 (brain expressed X-linked 4)
- CCNG2 (cyclin G2)
- CHRDL1 (chordin like 1)
- CSDE1 (cold shock domain containing E1)
- CTSG (cathepsin G)
- CYP4B1 (cytochrome P450 family 4 subfamily B member 1)
- ERBB2 (erb-b2 receptor tyrosine kinase 2)
- ERBB3 (erb-b2 receptor tyrosine kinase 3)
- FABP4 (fatty acid binding protein 4)
- FHL1 (four and a half LIM domains 1)
- FOXO4 (forkhead box O4)
- GPX3 (glutathione peroxidase 3)
- GRN (granulin precursor)
- GSN (gelsolin)
- HLA-E (major histocompatibility complex, class I, E)
- HPGD (15-hydroxyprostaglandin dehydrogenase)
- IFI27 (interferon alpha inducible protein 27)
- IRS2 (insulin receptor substrate 2)
- JMJD1C (jumonji domain containing 1C)
- LDOC1 (LDOC1 regulator of NFKB signaling)
- LEPR (leptin receptor)
- LGALS3 (galectin 3)
- MAMLD1 (mastermind like domain containing 1)
- MEF2C (myocyte enhancer factor 2C)
- MLPH (melanophilin)
- MN1 (MN1 proto-oncogene, transcriptional regulator)
- MVP (major vault protein)
- NOP53 (NOP53 ribosome biogenesis factor)
- OPTN (optineurin)
- PHYH (phytanoyl-CoA 2-hydroxylase)
- PIK3C2B (phosphatidylinositol-4-phosphate 3-kinase catalytic subunit type 2 beta)
- PLCB4 (phospholipase C beta 4)
- PSMB8 (proteasome 20S subunit beta 8)
- PTN (pleiotrophin)
- RAP1GAP (RAP1 GTPase activating protein)
- RPL39L (ribosomal protein L39 like)
- SEL1L3 (SEL1L family member 3)
- SPATA20 (spermatogenesis associated 20)
- SQSTM1 (sequestosome 1)
- TACSTD2 (tumor associated calcium signal transducer 2)
- TAX1BP3 (Tax1 binding protein 3)
- TNFSF10 (TNF superfamily member 10)
- TPP1 (tripeptidyl peptidase 1)
- VAT1 (vesicle amine transport 1)
- VIPR1 (vasoactive intestinal peptide receptor 1)
- ZFPM2 (zinc finger protein, FOG family member 2)

Down-regulated or lower (51):
CCND2 NR3C1 RRM2 EGR2 ELOVL2 LBR PSPH COL5A2 PBK RFC3 LTF CDC20 NME1 WNT5A MAGEA3 PAICS HOXA10 MMP9 ANO1 EZH2 SMAD1 PLK1 CCNA2 COL1A2 COL5A1
POLE2 PRC1 MKNK1 IGFBP5 AQP9 NRGN BIRC5 MYLK GINS2 TDO2 CDK1 EREG TNC CCNF TGFBI TMPO ADM HMGB2 HPRT1 UBE2C CXCL8 CCL20 CDC25A ODC1 COL3A1
SERPINE2
